Organism: Homo sapiens
Source: Harmonizome dataset Tahoe Therapeutics Tahoe 100M Perturbation Atlas
Set type: drug perturbation
Association: gene-drug perturbation associations by differential expression of gene following drug perturbation
Measurement: gene expression by RNA-seq

Increased expression (100):
DCBLD2, EPS8, KRT8, CTNNB1, HNRNPA2B1, PPP1R15A, PUM2, MED13L, NCKAP1, TRA2A, MATR3, NAMPT, VMP1, RYBP, ABTB2, MKLN1, RHEB, NPM1, H1-0, KMT2E, UBR5, DSCAM, AFDN, STT3B, USP3,
PICALM, ZNF292, DYRK1A, TFG, ACTN4, KDM6A, ITGB1, EWSR1, MEF2A, PPP6R3, MAPK8, LRRFIP2, YAP1, SLC20A1, JMJD1C, ZFAND6, RAD21, OLA1, LUC7L3, UBQLN1, LMTK2, FXR1, RAB1A, MTMR3, CRY1,
EZH2, GLS2, HSP90AB1, CNOT4, OSBPL3, TSC22D2, EIF3H, RBM33, FAR1, WAC, DIDO1, NEDD4L, MARCHF6, RTN4, DDX3X, ACSL3, RBM39, ANKRD28, RAD23B, AHNAK, HSPA5, KHDRBS3, SUCO, CDC73, SPTBN1,
ABI1, HSPA8, HNRNPH1, RRAS2, NEK7, OGA, BTAF1, CALM2, KPNA1, MYO6, MEMO1, PPME1, VCL, SDC4, CAPZA2, FRMD5, ARHGAP12, USP9X, ECT2, VAPA, B4GALT5, AGFG1, NRIP1, CTNND1, ZFAND3

Decreased expression (100):
FTH1, MAML2, FTL, LOC102724023, PABPC1, TMSB10, NDRG1, ZMYND8, GAPDH, ESYT2, RPS6, P4HA1, SDK1, PTMA, EZR, PPDPF, CEMIP, EGR1, ZBTB20, LDHA, MACC1, LOC112694756, S100A6, EHBP1, EPB41L1,
SERPINE2, RPL35A, ATP1A4, SOX4, HLA-A, B2M, AGAP1, ITGB4, EIF2S2, S100A9, SLC38A1, ZKSCAN1, PCSK5, CUX1, IFITM1, LGALS3, UBE2C, DNM2, DLG1, TPM4, RPS19, HM13, CLDN4, ADNP, OXSR1,
PERP, KDM7A, CXXC5, BPTF, CADPS, IFITM3, GOLGB1, FOSB, CTNNA2, SCD, MYH14, KPNB1, HMGA1, RPLP1, GSTP1, PDIA3, DYNC2I1, HSPA9, NEBL, NFIA, ATP9A, RAB5A, STC2, CTSD, NUCKS1,
BTG1, ZNFX1, ID1, DACH1, KRT19, UNC13A, NKD1, KRT20, GFPT1, PKM, TMEM123, ANXA4, FOSL1, NCEH1, FOS, RSF1, ARF4, EIF2AK2, KTN1, ERBIN, FNBP4, JUN, P4HB, GCC2, VASP

Gene set: Imiquimod (maleate)_SW1417
Imiquimod (maleate) perturbation in SW1417 cell line (Tahoe Therapeutics)
